Organism: Homo sapiens
Source: Harmonizome dataset LINCS L1000 CMAP CRISPR Knockout Consensus Signatures
Set type: gene perturbation
Association: gene-gene associations by differential expression of gene A following perturbation of gene B
Measurement: gene expression by L1000 assay

Increased expression (250):
MAP7, ZDHHC6, ADM, TMEM158, TIMM22, SLC39A8, KLF9, TPM4, MMP12, PRKACB, TFF1, S100A9, MMP9, LGALS4, S100A8, CAMK2N1, CEMIP, TPD52L1, CTSS, CARMIL1, F2RL1, H1-2, DHRS3, DAB2, TMEM14A,
PAX6, IDO1, CDH3, AUTS2, VCAM1, CD40, SPINK4, CALR, CA12, EIF5A, PITPNC1, SERPINB5, GSTO1, CXCL11, CLDN7, DUOX2, SLC27A2, SERPINB1, EVI2A, CLEC2B, IGFBP2, CXCL9, EHF, SLC17A3, PLA2G2A,
TMEM176B, PLAU, HTRA1, AKR1A1, TMEM176A, CHEK2, HSD11B2, GLUL, SPINK2, ANGPT1, GSTA1, SKAP2, ADAMDEC1, BCL11A, ETHE1, VSIG4, PMP22, GLIPR1, SDC2, MUC2, RPA3, LYZ, SGK1, NOX1, CXCL10,
EREG, FYB1, CD69, CASP2, ACKR3, HMGCS2, MRPS30, NDUFB5, LHFPL2, CALD1, PLEK2, GMDS, PHACTR2, AKR7A2, KYNU, GALNT12, HBB, EXOSC4, EMX2, PIGP, FPR3, PPBP, DNMT3A, DSE, IL18,
BCL2A1, CEACAM6, CA2, CA9, CD9, ELP4, GPX1, CD14, RIDA, CSTA, ITGB3BP, PTPRO, GBP1, CNTN1, GPR88, TSPAN1, FAM162A, PRKD3, HDDC2, SNAI2, HPGDS, CRELD2, NREP, GALNT1, BHMT,
DUSP1, ACOT13, GCA, CD84, B3GNT2, BEX3, A1CF, ADORA2B, SORD, PCK1, RAB14, PDP1, CEACAM5, IRAG2, TMEM126B, GPRC5A, EPHA1, SOD2, MBD2, COMMD10, MS4A4A, ACTR2, TMPRSS4, GOLPH3L, TMEM14B,
AOC1, AK4, CHMP2B, CYBB, RHOB, RNASE6, ASB13, RGS13, POLR2I, P2RX5, ABLIM1, EIF2S3, REG1A, LXN, LY96, NRN1, PTGER4, MMP10, COG7, ZNF395, AIM2, SIX3, CD163, CYREN, INSM1,
ARB2A, NPR3, TRIOBP, BBOX1, RMND1, SNX3, GUSBP3, MAX, GJA1, LOX, LYRM4, SMURF2, MAFF, FST, MLX, CEACAM1, MFAP2, ARNT2, C1QA, DNPH1, CCL11, ITPKB, SLCO4A1, NUPR1, STX7,
PLPBP, VNN1, GPNMB, AIF1, NDUFA3, CDKAL1, ZNF175, ADH5, H1-3, TIMM9, IFRD2, MARCKS, AP5M1, CDK14, CD52, TIMP3, HK2, SF3B5, MGAM, GJB3, SSR3, AKR7A3, H2AC6, GPX2, SPINT2,
CNN3, FGFBP1, RFTN1, NEDD4, ABHD10, MCTP1, TRMT2B, ALDOB, SERPINE2, STAT5B, GATA6, RNF5, CD34, DNASE1L3, TMEM230, ARHGEF28, PFDN6, GATC, SERPINB2, SLC17A5, TCEAL9, DCK, MAP3K5, TBCC, MRPL39

Decreased expression (248):
APOD SYNGR3 MX1 NFATC3 MBD1 NEFH TIMM17B CHRDL1 PTN SYNM PUF60 KLHL41 FGFR1 ACTA1 IFI27 SCGB2A2 CYP4B1 MYBPC1 PTCH1 CYP1B1 TNNC1 IFIT1 UCHL1 MAGED1 COL14A1
PTP4A3 DES TTN RPS4Y1 COL1A1 UCP2 YBX3 SLIT2 MSLN TMEM255A NID1 FGF13 SCGB1D2 AZGP1 LRIG1 CCN2 TNNC2 COQ8A LDB3 ISG15 KRT14 TPPP3 LEF1 TNS1 TACC2
HSPB8 A2M CKM ATP2A2 ELOVL4 TUBB2B SFRP1 ARG2 MAP9 ANO10 TNNI2 GOLGA8A TMX4 G0S2 DLK1 SMPX MYOT COL1A2 SORBS1 CRISPLD2 TACSTD2 DMD DEFB1 MYL2 DEGS1
COL5A2 OXTR SERPINA1 AMPH TSPYL5 TMEM131 IFI44L NFIB RBMS1 SCUBE2 MXRA5 NLGN4X GRAMD1C APLP2 MATN2 TCAP ZDHHC11 GPM6B DLG5 FBXW7 AKR1C2 REEP1 ATP1A2 PALMD NOTCH2NLA
MYL1 BHLHE41 HOMER1 MDK CX3CR1 IGF1 SYNE3 INAVA DPT CEP15 FLRT3 ANKRD11 ACSL1 LGALS3 FGG NPTX2 ADO GREB1 ANK2 ABCA3 ID4 PKD1P1 ARL4A CDH1 TPM3
MAMLD1 MYH2 PDLIM5 WNK1 ECPAS REC8 ENTREP1 EGR3 PLLP EGR2 RORA FAXDC2 PEG10 STK10 SYBU ACAD8 TTC39A UXS1 SIK3 HSPA1A RET ADGRG2 STEAP3 ITIH5 FBLN1
AKR1C1 CALML5 IL27RA OAS1 INPP4A EEF1A2 NES MB PRKDC CSRP3 HIP1R PLCB1 FHL1 CAND2 IRF7 CYP1A1 ABCA12 SLPI SMARCD3 SCRIB TM9SF3 SIDT2 COL3A1 SLC30A1 LAMC1
EIF5B SMARCC2 S100A11 HTATIP2 KIF3A SCGB1A1 CALCA KRT1 COL21A1 GAS2 SSPN CD70 DYNC1H1 BCAS1 RAPGEF2 PLAAT1 RASA4 COL16A1 MLPH ADAR DSG1 SCGB2A1 FBLN2 PBX3 FGB
LY6D GPR17 MX2 SFTPB TEAD4 BRD4 CA10 AMDHD2 AQP3 LBH KIAA0232 MGP HERC5 SYCP2 THOC2 CLEC11A ACTC1 ASAP1 PPP2R3A JCHAIN SETD5 SUSD5 SLC24A3 NPIPA1 YY1AP1
NCOR2 AACS PLEKHB1 TNFSF13B NPY1R SLURP1 PDE4DIP KLK2 PDGFRL CDC14B IRAK1 AFF1 THBS4 CFD DSC1 RUFY3 SIRT3 SPG7 RHBDF1 CACNA1D TNFRSF10B GAD1 IL6

Gene set: SLC26A10P
solute carrier family 26 member 10, pseudogene (NCBI Entrez Gene Database, 65012)
Link: https://ncbi.nlm.nih.gov/gene/65012
